Organism: Homo sapiens
Source: BioGRID ORCS
Library: TKO (Toronto Knockout) v1 (CRISPRn, knockout, Cas9)
Format: Pool, negative selection
Genes scored: 16935
Analysis: Delta Z scores
Hit criterion: Score.1 (Z-score) >= 2.0
Study: MacLeod G (2019), PMID 30995489

Hits (285):
MGMT, SORBS2, TOGARAM2, BARD1, BCL6, MRPS35, SLC25A37, SEC14L5, TMEM170B, RANBP6, CIB3, YARS2, POLG2, BEND7, KSR2, TLR4, IER5L, PGLYRP2, EDEM1, SLC18A3, CSTPP1, APEX1, EPN1, SCAMP3, KCTD8,
ELL, WAPL, KLHL38, ACTL8, CNPY2, SLCO1C1, CACNG7, ADGRB3, XPA, EML6, OR2A12, DEDD, SLIT2, C8orf58, TRIM37, HEBP2, KAT6B, RAB3IP, ARHGAP10, HCN1, KLF2, BPNT2, NTSR2, SMPD1, ARMH3,
PDLIM1, C6orf89, SRMS, CMPK2, TBC1D19, ETV6, NR6A1, RNF220, IZUMO1, CENPT, TMX4, HKDC1, CBLC, KPNA1, DIO2, ZNF385D, QRFP, PRR7, EXOSC2, RBFOX3, BTBD19, PI16, GAD2, OS9, PLVAP,
CBY3, NDUFB5, NOS1AP, CEP57, VIM, ERCC4, SLC25A35, WNT5A, SEL1L, SNX4, TFCP2, CCDC124, PHETA1, RRM2, MCMDC2, SMUG1, VPS13A, APLP1, KCNMA1, PDE6D, CYB561, ANKRD17, ALDH18A1, TCEAL4, TMEM39A,
ZNF507, BCCIP, ATP10B, PRKCG, HHIPL1, ADCY7, NLGN3, TRAF3, GAS2, E2F2, PARP1, SOCS2, SNX30, OIT3, LRRC43, LMOD3, MVK, DDX56, A2ML1, NCOA5, PLXNB2, GRB7, ANKS6, FBXL6, SLC27A1,
SPATC1L, COQ2, TLX1NB, SPTBN2, PLA2G2E, FOXQ1, SEL1L3, CLEC4M, CTBP1, SYTL3, ABCC4, MAN1C1, TEAD1, KLHL3, FKBP4, SHFL, ZSCAN20, PSAPL1, CAPN13, C5orf15, XYLT2, FBRSL1, GATD3, RAB27A, UNC45B,
WSCD2, ROMO1, DPM3, EPHX1, TFF1, OR2C1, RAB4A, TRAF2, PNISR, MOAP1, RGS11, ZNF771, SLC4A8, GAS2L2, CTBS, HPS1, MYO5C, LECT2, MBLAC1, G6PD, EID2B, USF2, AKNAD1, ASH1L, MEGF10,
ACP4, FAT4, OSTF1, PDILT, RANBP2, ATP6V0B, YEATS4, POC1B, ARHGEF33, CEP68, STARD3NL, MTERF4, USP47, MAN1A2, HNRNPU, MAMSTR, GARIN1A, ERP27, SEC11C, IDS, MIXL1, PIWIL2, COL5A2, ODC1, XYLB,
ZRANB1, TCEA3, ASF1A, RNF169, ENTPD3, SLMAP, ELOVL2, SNX14, PTK2, RNASEK, ALB, MAST4, EHMT1, MEGF8, SLC25A25, LTN1, TRIM9, BICDL1, RSPH6A, GUCY1B1, PATL1, DLC1, PSMD2, ZBTB3, LIPT2,
RELT, TXK, NSMF, UBALD2, C6orf132, LURAP1, PDIA5, SPINK5, MTMR4, SNPH, KRT84, BHLHE22, WDR1, CERT1, TUT7, NUDCD3, SAFB2, WDR35, FKBP14, RFC1, CACNG4, HCRTR1, TMC5, TRAPPC14, DNAAF2,
MIER3, NEU3, PSMG1, IGFBP3, QDPR, P4HA1, DYNC1LI2, ADGRG3, KCNT1, SNTB2, MRPL49, ERMAP, DHX37, PRKCSH, KY, MYSM1, KPNA6, PANX1, HDAC6, LRRFIP2, GTPBP2, DOC2A, IFT140, ATXN1L, WIPF1,
RDH12, SNX11, KLHL33, CFAP20DC, TNNT1, SH3RF1, C19orf47, EPG5, MCAT, ISX

Screen: Increased drug sensitivity in G510NS-Cas9, Temozolomide 20 LD (%Lethal Dose)
Phenotypic readout: cell proliferation|the authors compared Bayes Factor scores from TKOv1 infected glioblastoma cells screened in the presence and absence of sub-lethal doses of TMZ to determine genes that sensitize cells to the drug
Cells: G510NS-Cas9 (Glioblastoma Cell Line)
Setup: Drug Exposure, 14 Doublings, Temozolomide 20 LD (%Lethal Dose)
Phenotype: response to chemicals
